Screen: Cell-essential genes in SW1990
Species: Homo sapiens
Database: BioGRID ORCS
Description: Genes with a Scaled Bayesian Factor (BF) greater than 0 were identified as fitness genes (hits) for this cell line in this CRISPR screen. The modified BAGEL analysis computed gene-level BFs by the sgRNAs by averaging them instead of summing them. A 5% FDR threshold was used.
Cells: SW1990 (Cancer Cell Line)
Setup: Timecourse, 14 Days
Phenotype: cell proliferation
Library: Human CRISPR Library v.1.1 (CRISPRn, knockout, Cas9)
Format: Pool, negative selection
Genes scored: 17995
Analysis: BAGEL
Hit criterion: Score.1 (Bayes Factor) > 0.0
Study: Behan FM (2019), PMID 30971826

Hits (1493):
LIMS4, WDR33, PSMB6, PLGLB2, TUBB, CCNK, PAK1IP1, LSM7, DONSON, CLP1, NUBP1, NPIPA5, SNU13, NEDD8, NEDD1, NCBP1, NARS1, CIAO3, MED6, MED20, MED11, MCM2, MAT2A, MAD2L1, LSM5,
LSM3, KIF11, IMP3, IARS1, HSPA9, HMGCS1, H2BC9, H2BC7, GPN2, RACK1, GINS4, GINS2, GINS1, FAU, FAM86B1, ERH, EIF4E, EIF4A3, EIF3F, EIF3D, EIF3A, EIF1AX, EFTUD2, EEF1A1, ECD,
DTYMK, DHX9, DHFR, DHDDS, DARS1, CTDP1, CSE1L, COPB1, CDK1, CDC7, CDC27, YJU2, CARS1, BIRC5, BCL2L2-PABPN1, BANF1, AURKB, ACO2, ABCE1, YRDC, YARS1, XAB2, VCP, UBTF, UBL5,
UBE2I, UBA52, TYMS, POLR1F, TSG101, TOP2A, TICRR, THOC2, ELOC, TBC1D3F, SRSF3, SRP54, SNRPG, SNRPF, SNRPE, SNRPD3, SNRPD1, SNRPA1, SNRNP200, SMU1, SKP1, SF3B5, SF3B3, SF3B6, SBDS,
SARS1, RUVBL2, RSL24D1, RRM1, RPSA, RPS8, RPS7, RPS4X, RPS3, RPS29, RPS28, RPS23, RPS21, RPS20, RPS19, RPS18, RPS15A, RPS15, RPS14, RPS12, RPS11, RPL8, RPL7, RPL37A, RPL34,
RPL32, RPL31, RPL30, RPL3, RPL27A, RPL26, RPL24, RPL23, RPL21, RPL18A, RPL17, RPL15, RPL12, RPL11, RPA3, RPA1, RGPD6, RBX1, RBMX, RAN, RAD51, RAD17, PUF60, PSMD6, PSMD12,
PSMD11, PSMC4, PSMB4, PSMB2, PSMA6, PSMA5, PSMA3, PSMA2, PRPF38A, PRPF19, PRELID1, POP5, POLR3B, POLR2K, POLR2G, POLR2B, POLR2A, POLD1, PHF5A, PHB2, PCNA, ORC6, NUTF2, UXT, ATP6V0D1,
DAD1, SART3, EEF2, H2BC3, POLR2E, IPO13, RPL5, MCM7, ATP6V0C, KRAS, POLR2C, RPL6, WDR77, IGBP1, BCAS2, SPOUT1, RPL7A, RPL38, SEC61A1, POLR3A, TSLIG1, NXT1, MED22, PMPCA, MED28,
COPB2, NAA50, PRELID3B, LCE1E, H2BC18, SRSF1, MFAP1, ADAR, PRPF4, H2BC15, RBM14, CCT3, SF3A3, MARS1, SF1, NSF, DTL, SNRNP25, HNRNPK, SPC25, PRPF31, BUB3, SOD1, CDK7, TRAPPC3,
ALG11, NCBP2, POLR2F, PRPF8, CHEK1, LTO1, SMC5, RPL13, PSMB3, MED18, EIF4A1, DDX56, COPG1, SPC24, EIF3B, ABCB7, LRR1, KAT8, RRN3, NAT10, COPS2, RTF2, LONP1, RPL36, INCENP,
INTS9, EIF2B2, PHB1, DDOST, GGPS1, EIF2B3, PSMG4, RPAP1, ATP6V1A, DHX37, CDC23, PLK1, NUF2, CNOT3, DDX54, AQR, RFC5, KIF23, RPLP1, ELOB, MAK16, TRMT112, USP39, TTC27, PSMC3,
COPZ1, ANAPC10, MCM3AP, EXOSC6, GTF2E2, TRAPPC8, CPSF3, ARIH1, RHEB, ALYREF, AKIRIN2, GSPT1, ARCN1, SSU72, UPF2, GPX4, QARS1, CDK9, CCT6A, NAPA, SRSF2, SNUPN, RPL10A, PSMD2, EFL1,
GTF2B, H3C13, NAA38, RPLP2, PPIL4, RPP38, NUP155, RPL23A, CDC20, SNAPC1, YKT6, PSMG1, OGT, DHX8, CAPZB, ATP6V1B2, CDT1, RPS16, SNW1, SMC4, MED27, PKMYT1, CHMP2A, RPS25, ZPR1,
GMPS, HNRNPL, RCC1, CDC16, NOP58, XRCC6, DBR1, CDC45, SNAPC3, SEM1, RPS27A, TONSL, SEC13, VPS28, ANKLE2, MDN1, NOP16, H3C14, SRP19, ESPL1, HMGCR, GTPBP4, RBBP4, TBL3, BRF2,
NCAPG, ERCC3, MCM5, TOPBP1, LSM4, EPRS1, EXOSC9, LUC7L3, FCGR1BP, POLD2, NUP85, TSR2, NUP93, CDK11A, RPL35, UTP11, UTP6, FDX2, RPL19, DYNLRB1, SACM1L, EDF1, PSMC5, ATR, KIN,
COPS5, ANAPC2, ACTR10, TUBGCP4, SMC1A, UFD1, CKAP5, DDX21, CDC5L, UTP20, VIRMA, RTEL1, PRIM1, U2AF1, WDR70, POLR1B, TINF2, MYC, ACTR2, NIFK, PMF1, SUPT6H, TAF6, CHAF1B, DNM2,
PPIAL4G, SRBD1, RFC2, DOCK5, SKIC8, CPSF6, SUPT16H, PHAX, ISCU, HSCB, MCM6, DDB1, NSL1, POLR2H, ENY2, KANSL3, FARSB, SRSF7, TRIAP1, GPKOW, DUT, ZCCHC9, RRP12, TUT1, GTF2A2,
INTS11, UTP15, EIF6, NKAP, GPN1, CSNK2B, COPS6, PRAMEF6, CRNKL1, TNPO3, METTL16, NOP56, RPP14, PRC1, RPF2, DKC1, MAGOH, ALG1L1P, AHCTF1, TPT1, SF3B4, NOPCHAP1, GNL3, EXOSC2, DIMT1,
LYRM4, IMP4, COPS8, PRPF38B, TTC1, ZNF407, WDHD1, HCFC1, NSA2, POLR3H, ERVW-1, UBIAD1, DDX49, TANGO6, PABPC1, RPS24, PTPN23, RAD1, PREB, NUS1, NUP133, SPIN2A, ELL, KARS1, PRMT5,
SLC4A7, IDH3A, LARS1, FAM50A, GNL2, DDX47, EIF3I, CHMP7, ZBTB35, ELAC2, RPAIN, ACTL6A, FCGR1A, BYSL, PABPN1, SDE2, GTF3A, SNRPB2, XRN1, HEATR1, LRRC37A3, ELP5, WDR75, KRTAP5-10, MED31,
SNRPB, ARL2, VCY, EXOSC3, RFC4, CDC123, PRMT1, RRP9, INTS5, RANGAP1, PYROXD1, NPLOC4, BUD23, SNAPC4, SYMPK, POLR2I, ELP4, SDAD1, CCT8, UFC1, RINT1, CDC42, BRIX1, RSL1D1, TERF1,
NUP88, EIF2B4, SUPT5H, PSMA4, CPSF2, RPL7L1, PDRG1, ZNHIT2, URI1, POLR2D, NOP14, SNRPD2, PSMB7, NSMCE4A, RIOK1, CCNA2, PSMB1, FARSA, TARS1, POP1, WDR43, PWP2, PSMA7, UROD, TXNL4A,
SF3A2, RPS9, RPL18, RBM22, PSMD14, PSMC6, POMP, NUDT21, NOL10, KPNB1, COPA, LSM2, EXOSC7, EAPP, RPL27, LTV1, UTP18, AARS1, RPS13, DDX10, FBXO5, CRKL, RHOQ, ZMAT2, ANAPC1,
SEC61G, TSR1, RBM17, PCBP2, ILF3, CCT5, CSNK1A1, CCT7, CLSPN, GTF2E1, TXN, STX18, SFPQ, SPCS3, ELP6, MTREX, HUWE1, RRM2, SAP30BP, CFLAR, PSMD13, ATP6V1E1, RNMT, EIF2S3, CDC37,
HUS1, WBP11, RCL1, SNAPC2, PSMG3, PAFAH1B1, NCAPH2, PRAMEF5, RAE1, TAF10, RPA2, LAS1L, GBF1, POLR2L, UPF1, XRN2, RABGGTB, METTL14, MTOR, UTP25, CMPK1, GNL3L, GMPPB, DDX20, INTS2,
TRAPPC1, MEPCE, NRF1, RIOK2, H3C15, IPO11, DCP2, METAP1, DHX16, SMC6, SMNDC1, ATP6V1C1, XRCC5, POLA2, PLK4, SNRNP35, EIF2S2, EIF2B5, VARS1, RPS5, THOC1, TUBGCP2, DYNC1I2, MVK, EIF3CL,
KRR1, NFRKB, NCAPG2, USPL1, PNO1, DNAJC9, POLR1C, PAM16, TIMELESS, RUVBL1, PPP1CB, H2BC4, ORC1, POLR3F, INTS8, PFDN2, NSMCE2, USP18, CIAPIN1, POLR1H, CHCHD4, SMC3, PPP1R12A, ZC3H8, RRAGC,
SFSWAP, PCID2, RAB18, STRAP, SRRM1, SRRT, RARS1, ALG2, CENPC, HAUS7, MMS22L, TOP3A, AKR1B15, TMEM258, ISG20L2, PMF1-BGLAP, CHMP4B, POLA1, DHX15, INTS4, DNAJA3, ATXN10, H2BC13, GRPEL1, SGO1,
TRIM49D1, KLF5, PSMD3, SNRNP27, MYH9, TARDBP, THOC3, IFITM3, TAF1, RRS1, RPLP0, ARPC4, RFC3, TRNT1, WDR3, GTF2F1, PPP1R2, RPL13A, THAP5, DDX41, DDX18, EIF3M, HAUS3, NAPG, CDCA8,
ZWINT, EXOSC8, RPS2, PDCD11, TUBG1, SF3A1, BUD31, RPS6, KANSL2, EIF5, NOP10, NOB1, NCAPD3, CLNS1A, H2BC11, U2AF2, RNPS1, GTF2F2, DENR, COX17, TMED10, CRCP, CFAP298, PDCD7, SPRTN,
NAA15, INO80, PGAM4, DDX23, FBL, RABGGTA, POP4, NOTCH2NLA, PSMD4, NOL6, SNRNP70, RRP7A, NUDT4, GOSR2, RPL4, ICE1, SF3B1, MPHOSPH10, EIF4G2, CIAO2B, LAMTOR3, TAF12, BRF1, PSMC1, SIN3A,
CTR9, CHMP6, LCE2A, RNF113A, PSMD1, WDR36, COPS4, CRCT1, NVL, BUB1B, NOL7, RPAP2, PLRG1, THOC7, PPIL2, DPH3, NUP214, EIF3L, SAE1, PRAMEF7, MT1H, POLD3, CDC73, AMD1, EIF4G1,
RBMX2, GARS1, ALG1, CENPM, EIF2S1, CTCF, DMAP1, GEMIN5, MED9, ILK, DCTN2, ATP2A2, RBBP8, RPL14, UBA2, KCMF1, CWC22, SF3B2, MCM4, HDAC3, CPSF1, TBC1D20, TUBA1C, SRP9, PSMA1,
KRTAP5-6, DHFR2, CCND1, EIF1, SLU7, DYNC1H1, NUDC, H2AC17, NUP107, PISD, CINP, NFYB, WDR82, NSMCE3, WARS1, GTF3C2, MTBP, TAF8, ZNF207, KIF18A, NRDE2, RRP1, PFDN6, FECH, POLE,
BOP1, CCT2, SAP18, POLR3K, INTS3, TRAPPC5, KNL1, NFYC, CAD, MED30, GPS1, KRTAP5-11, MCRS1, INTS15, RPTOR, NUP160, RFK, NOC2L, UBA1, CHERP, USP37, SETD1A, GTF2H1, UBAP1, POLR3C,
SMC2, TPR, LIAS, NMD3, NUBP2, ARF4, SSB, ELP1, LCE2B, CENPN, ZCRB1, NRBP1, VPS25, TLK2, RTF1, TOP1, TAF2, EAF1, RACGAP1, TAF13, LSG1, TRAPPC11, RPP21, PPP4C, RNGTT,
HNRNPC, LCE2C, SLC9B1, PGD, HAUS5, SCAF11, SUPV3L1, KATNB1, UBE2L3, CNOT1, TRMT5, SLC25A3, CACTIN, PES1, YAE1, PSMD7, PRKRA, RMP64, LCE1F, ETF1, TCEAL7, CSTF3, NAA20, CENPE, PTPN11,
ZNG1A, DDX46, CCDC59, KRTAP5-1, POLR1A, ANAPC4, H2AC16, SS18L2, COPE, U2SURP, RPF1, EXOSC4, HAUS4, MED21, BCLAF1, EIF1AD, RAC1, POLR3E, DDX59, GGTLC2, H2BC5, EXOSC5, SYF2, FXN, SPDL1,
EDC4, AIRIM, LCE1A, INTS7, FCF1, WDR12, FSAF1, DNAJC8, SBNO1, BUD13, RMI1, NGDN, GTF3C1, WDR5, NOL9, NUP43, H2BC8, CCNB1, TRIM49, FIS1, BCCIP, ATP6V1F, NIP7, GMNN, DCTN4,
ABCF1, GOLGA6A, ELP3, PPP4R2, CHAF1A, DNAJC17, CCAR1, HSP90B1, DNAAF10, SRPRA, PRPF6, DDX52, MCM3, PPA1, CMTR1, RAD51C, HNRNPU, MED17, ACTR8, NUFIP1, NUP153, PRPF18, TBCB, RPE, TUBA1B,
SPCS2, LSM6, FIP1L1, NHP2, SAMM50, THOC5, POTEJ, VDAC1, ASH2L, NUP58, ANLN, ACTR3, RBM39, H3-4, MASTL, EIF3C, WDR18, POP7, RBM25, NDC80, URM1, SRCAP, TRAPPC2, CCT4, WEE1,
NOM1, TTK, NLE1, TFIP11, RNPC3, YTHDF2, LDHA, EXOC2, AATF, ERCC6-PGBD3, RRP15, NSMCE1, POTEI, GINS3, ZFC3H1, RBM18, EIF3J, SSRP1, RTRAF, RBM19, WDR73, TUBGCP3, PPP1R10, KRTAP5-8, ATP6V1D,
CLTC, PRP4K, RTCB, LUZP6, WNK1, RAD9A, EIF3E, XRCC3, GGTLC1, RPL36AL, AFG3L2, UBE2N, XPO1, RPRD1B, DNAI4, RMP24, RPAP3, METAP2, IER3IP1, MRTO4, MFN2, MT1E, RBBP6, PELP1, ANAPC5,
CD151, RBSN, BRAT1, RAMAC, CFAP20, HYPK, ZBTB17, USP8, TFDP1, RPL35A, PGBD3, NPM1, DSG2, FTSJ3, ZYX, PPP1R7, MAX, MYBBP1A, NAA10, SDHC, RPP30, INTS10, AFG2B, GEMIN4, VPS26A,
USP17L5, TIPIN, AFG2A, SRSF6, ECT2, CDK6, H3-3B, MED14, TUBGCP6, EIF3G, HSPE1-MOB4, UBA5, SRSF10, ELP2, KIF4A, ALDOA, CCNH, SLC7A6OS, ATP5MG, NUP205, BNIP1, TOR1AIP2, ATP6V0B, IK, NDE1,
LSM11, MIS12, UBB, VPS37A, ISY1, AK6, DCTN6, DOHH, ZNF273, ATP6AP2, ATP1A1, KRTAP4-11, LIMS3, PRDX3, BMS1, TGFBR1, NDOR1, ZNF335, FMC1-LUC7L2, H2BC21, GTF2A1, RPL36A, NBAS, SRFBP1, GLRX3,
HIGD1A, RPS10, H2AC15, DNTTIP2, KRTAP4-8, HSPA5, LCE2D, ABT1, PGGT1B, CTU1, WDR24, ZNF486, TMEM167A, RBM8A, HSPE1, ZNG1C, PIK3C3, UTP3, SENP6, DHX38, CENPL, DEXI, POLR1E, TTF1, YES1,
CHMP3, TAF1B, FAM32A, BRD2, EIF4H, HIRA, ZBTB11, NDUFB9, IPPK, NELFCD, TAF7, RBMXL1, SCFD1, INTS1, SPDYE1, LAMTOR4, TRPM7, ARHGAP11A, HARS1, ESF1, PGAM1, H2AC20, KRTAP21-1, XAGE3, KRTAP9-4,
TOMM22, ELOVL4, EWSR1, NDC1, UQCRH, RUMY4, TAF1C, PPP2R1A, NUP98, POLR1D, MTNAP1, GEMIN8, RPL22, PPAN, ARMC7, ANAPC11, RFT1, USP36, GEMIN7, ZNHIT6, RPP40, CDC26, H2AC14, ATP6AP1, C9orf85,
RPL37, ARPP19, TUBG2, ERCC2, EXOC3, DPAGT1, BKGD, CYCS, PNN, ATP6V1H, INO80B, FOXM1, HPR, RANBP1, VPS33A, TIMM13, ADH5, MAEA, ATRIP, SSX2, OTOP1, ALG14, RSU1, NPAT, TOMM40,
MOCS3, ATP6V1G1, BCAR1, WDR7, NELFA, LGALS9, PGK1, ADSS2, NIPBL, BCAP31, KANSL1, DSCR4, SUGT1, SEC23A, RBBP5, MED26, MRS2, VPS4A, EIF5B, DLD, S100G, PNPT1, PDZD4, TSEN2, PRPF40A,
CDC40, PPIE, BCAP29, ITGB1, KRT12, MED8, HCFC1R1, YEATS4, ORC5, CTAGE9, MRPL34, USP17L10, ALG6, HINFP, DIS3, YWHAE, VCF2, ZNF878, MUC20, H2AC6, H2AJ, PTK2, FNTA, HNRNPH1, DEFB125,
G3BP2, DSN1, TMSB4Y, H2AB1, AP1S2, TBCC, CCDC174, 729574, UMPS, PCYT1A, MCM10, SCD, HAUS6, LEMD2, LYPD6B, RHOA, ZNF383, MED7, MAGOHB, UBA6, PPP1R15B, PSMG2, KAT5, HTATSF1, HMGN5,
RPN1, TGS1, ZNF236, TMEM168, CTC1, SRSF11, ACTR6, GAR1, KRT8, RHOT1, BRD4, CNOT9, SVBP, GABPA, RPN2, CTU2, VPS29, TRAM1L1, RPL39L, TMEM71, NUP50, CAB39, UQCRB, NFS1, EIF3K,
TRAPPC13, RBM15, COPS3, TCP1, DEFB128, RNF20, DDX6, MICOS10, TPX2, DROSHA, PPRC1, CXADR, SUGP1, POLR2M, PTBP1, TTC29, PTP4A1, CEBPZ, TAF5, DGCR8, CNOT7, PDE4DIP, NOL12, IFNW1, PSMD8,
VMP1, PRB1, BANP, MIXL1, SMG5, HAUS8, ZNF559, PRPF3, REV3L, LCMT1, URB2, PSAT1, SASS6, SNRNP40, SNRPC, ATP5F1D, PEX3, USP5, RAP1B, SACK1D, PPIA, UBE2NL, SPRR1B, ELOF1, GUK1,
PRKAR2A, TEX10, FAM86C1P, CPSF4, UBC, FBXO11, UTP4, DDX11, LSM10, CRIPT, INTS14, NDUFAB1, EIF1AY, ACTG1, SYVN1, TNPO1, TTC19, FAM168A, ALG10B, THAP12, STN1, PTMS, DRD5, PPP3R1, RNF103-CHMP3,
PPP2R3C, CDC6, DMRTC1, THAP1, ISCA1, ZFP36L1, OPA1, GCSH, NOP9, CD86, AGAP6, IL9R, TFRC, VRK1, H2AC18, CCDC90B, CSDE1, SON, RPS19BP1, SMG1, EGR2, PCDHA8, TRIM64B, TXNL4B, MED1,
GPATCH1, RASA4, NUDCD3, GFER, CTDNEP1, TIMM23, LIN52, TCERG1, SMR3A, LARP1B, RBM44, XCL1, BMPR1A, APC, GPN3, ZRANB2, H3C11, MT1B, VPS18, MRPS18C, KLHDC1, NUMA1, DUXA, HSF2, SNRNP48,
SUDS3, UFL1, POLR1G, RRAGA, VHL, FAIM, SRPRB, PFDN4, RIMBP3B, EBNA1BP2, C18orf32, KRT86, PDPK1, ALDOC, GKAP1, H2BC6, TP53RK, BECN1
